Organism: Homo sapiens
Source: Enrichr library L1000 Kinase and GPCR Perturbations
Set type: genes differentially expressed after knockdown, knockout, mutation or overexpression of the named gene
Resource: https://clue.io/

Up-regulated or higher (300):
TLX1, TUBA8, GARS1, DMBT1, PIGH, CYP51A1, FICD, SECTM1, RINT1, EIF3F, UBTD1, PACSIN2, SUPT7L, KCNA4, MMP14, SCARB1, EMC7, ZNF586, SPAM1, RPL4, RAB3GAP1, NOTCH3, RNF6, RESF1, BSPRY,
ROPN1B, RIGI, TNFSF8, AKAP8L, PRKD1, INPP1, NTM, ZXDB, DCUN1D1, POU4F2, GML, REN, RPL34, NFIL3, LRP5L, VAMP4, LOC100131510, C9ORF38, RNF126P1, COPE, MGST2, PSMD12, GCM1, SLC25A46, RHOV,
MCF2, GDAP2, BCL2L14, MOCOS, ADAMTS20, EEF1A1, XPA, CXCR5, CGGBP1, EPS15L1, DHRS7, ICAM1, RFX3, RPL7, FBXL15, PDCD5, MICA, RPL30, RPLP1, OR2H2, HUS1, ME2, GRIA3, CMKLR2, RPS13,
RPL41, AARSD1, MRPS11, TNFSF10, EMC2, SIN3B, MTO1, MAPK8IP1, MYB, CCDC57, AP1AR, RNF167, DDX21, IL1RAPL1, MAP2K5, SH3TC2, DTNB, RAB3IL1, PRR34, ATXN7L1, HRH4, MYO10, CCNT2, GLMN, IFNA2,
EIF2B4, CGRRF1, CP, STK4, HOXA2, CYP2C9, MORF4L1, AVPI1, H2BC7, SPTBN5, AAK1, MNS1, MKLN1, COX10, BPESC1, ATP6V0A4, RGS6, PEX1, TESMIN, TRMO, SCRG1, RXFP3, H2BC4, CRIP1, RNF14,
FUBP1, OR7C1, STK38, PIAS3, SLC6A20, CPN1, MOCS2, RPS27, GARRE1, TEX28, EDA, MAP3K13, F7, NPHP4, PRPF3, DHX29, OCLM, EEF1G, PSMA4, USP14, LOC730101, TAF13, CREBZF, GMPPA, OPN1SW,
TTC1, IFT54, CD226, HARS1, PTEN, EPB41L5, FASTKD4, LTBR, IFNA6, ABHD2, CHPF2, ZSCAN31, MYLK, SRSF8, ROCK1, VAV3, PDZD7, NPY2R, ERC1, OSBPL2, IFI27, TTC22, USH2A, BTN2A2, HDHD5,
KRT8P12, ABCE1, RAP1B, PAX8, KRT19P2, FMOD, QARS, AQP2, MFN1, TPT1, MSL3, ABCA7, SLC28A1, DET1, ELF3, TXK, LCN2, MINDY2, ZFHX2, JADE3, PCDHGA1, IFIH1, TCF25, GEMIN7, WDR47,
FASTKD2, CCNK, SH3GL1, GBF1, EFCAB6, TAP2, ATP10A, SDK2, CEP162, CDC14A, USP3, ZBTB33, PDE8A, HR44, FFAR3, XPO7, AFF2, SECISBP2, ATG4A, MEFV, LAPTM4A, MROH9, HOXA3, SLC38A10, H1-6,
KRT8, IFRD1, LMBR1L, SLC48A1, AP5M1, MARCHF5, FSTL4, BCO1, TRIM21, TGM5, HSD3B1, GOLGA4, TM9SF1, HTR5A, S100G, MLX, NUDT9, ULBP2, WDR12, MYO1B, SLC20A2, NR3C1, ASXL1, ATP6V0A2, PCGF1,
RPS18, RBM26, ANAPC13, SYF2, SUGP1, BPY2, KSR1, QPCTL, ADAR, MAST1, GRM7, KIAA0753, PDPR, TSHZ2, EDRF1, COL6A3, PACC1, FDFT1, LSS, GNA12, TNIP3, P3H3, EIF5A2, ITGB3, AFDN,
TEX30, ANO10, H2BC10, ARAP1, TMPRSS15, ZNF234, IGHA1, RAD52, TIMM22, CDK20, GSTT4, PPP2R5A, ZNF304, BTF3, RPLP0, RPL6, UBC, GNS, C11orf58, GNL3LP1, RPL23A, MYCN, ENTREP3, TRIM26, ZNF75D

Down-regulated or lower (300):
ABHD17A, ABO, ADAM30, ADI1, ADRA1A, AKAP3, AKAP6, AMBN, ANKMY1, ANKRD13C-DT, APBB1, APC2, APH1A, ARHGEF9, ARMC7, B3GAT1, BCL7C, BMP8A, BOLA1, BRDT, BRPF1, BSG, C2CD5, C2orf72, C3orf36,
C9orf40, CADM3, CAMK2B, CAPN5, CARF, CCDC28B, CCNB1, CDK3, CDK5R2, CDYL, CENPI, CENPO, CEP170B, CEP72, CFAP69, CHMP4A, CKMT2, CLDN11, CNOT2, CNOT4, COPS8, CRYGB, CSN1S1, CTDP1, CTLA4,
DALRD3, DCAKD, DERL2, DFFB, DGKQ, DMC1, DMTN, DMWD, DNAJB1, DNAJC22, DOCK5, DOCK6, DPF1, DPY19L1P1, DSCC1, DSTNP2, E2F6, EIF4EBP2, EMP2, ENSA, EPHA4, EPHA5, FANCA, FBXL6, FCRL2,
FGFR3, FIRRM, FOSL2, FOXM1, FRYL, FZD2, G6PC2, GABRQ, GAPDH, GARNL3, GAS2L1, GCN1, GDF15, GGA1, GGA2, GIPR, GLRA1, GLRX3, GMEB2, GNA11, GOLGA6A, GON4L, GPRIN2, GPSM2, GTF3A,
GTF3C5, H2AX, H2BC12, HIC1, HIGD1B, HIRIP3, HMCES, HMGXB4, HMOX2, HOXB8, HOXC4, HSD3B2, IARS2, IFT25, IL22, IL25, INTS12, IQSEC3, KAT8, KCND1, KHSRP, KIF15, KIR2DL4, KLF17P1, KMT5A,
KNTC1, KRT1, KRT35, KRT84, LCAT, LHCGR, LILRA2, LIM2, LINC01565, LLPH, LMNB2, LMTK2, LOC100287483, LOC202181, LOC284244, LRP1B, LRRC14, LSM5, LSM6, LUZP4, MAGEC2, MAP3K9, MAPK11, MARK2, MED16,
MEG3, MEX3D, MIS18A, MKI67, MOB1A, MS4A5, MTA1, MUC8, MYT1L, N4BP3, NCAPH, NCAPH2, NCK1, NCKIPSD, NDRG4, NDUFAF5, NECTIN1, NEUROD4, NISCH, NOS1, NOS1AP, NOVA2, NSL1, NT5DC2, NUBP2,
NUP62, NUP85, NXF3, NXT1, OGG1, OR1A1, OR2F1, PALM, PAPOLG, PAQR6, PARP11, PAX7, PBX2, PCIF1, PECR, PGAM2, PHF2, PHF24, PIDD1, PIGQ, PIK3R2, PLEKHH3, PLK4, PLPBP, PNMA2,
POLQ, POLR2I, PPDPF, PPIG, PPP1R12B, PPP1R8, PPP2R5D, PRDM13, PRKD3, PRPF31, PRRG2, PSME4, PTGER4, PTGIS, PTPN21, PTPRA, PTRH2, PVT1, RACGAP1, RAD17, RAD54L2, RBBP9, RDH16, RFC3, RFC4,
RFPL2, RNASEH2B, RPH3A, RPL39, RPL7A, RPS19, RRP1, S100A13, SCAPER, SCD5, SCEL, SCN2B, SCNN1D, SEMA6D, SERGEF, SETMAR, SF3A3, SHARPIN, SIVA1, SIX6, SLC10A3, SLC25A10, SLC25A21, SLC41A3, SMARCAL1,
SPC25, SPEN, SRSF10, STAU2, STK25, STMN1, STX8, SYT1, TAF11, TAS2R4, TBC1D29P, TBX4, TCF3, TEC, THOC1, TIAM1, TM7SF3, TMEM238L, TMPRSS2, TNNI3K, TOR1A, TP53I11, TPSD1, TRMT9B, TUBBP5,
UBE2I, UBE2V2, UBOX5, UBR4, UNC119B, UQCRH, VIPR1, WDR25, WNT16, WTAP, XRCC1, YIF1B, ZBTB3, ZBTB39, ZNF197, ZNF239, ZNF267, ZNF343, ZNF440, ZNF471, ZNF576, ZNF580, ZNF688, ZNF771, ZNF83

Gene set: CDK10 knockdown 96h MCF7
